# LJP006 MDAMB231 24H-PI-103-10

Organism: Homo sapiens
Source: Enrichr library LINCS L1000 Chem Pert
Set type: genes differentially expressed after treatment with a drug or compound
Resource: https://clue.io/

Up-regulated or higher (94):
HERPUD1 ETV1 DUSP4 PBXIP1 DAB2 KLHL24 HNMT HPGD PLXND1 MMP1 DOK5 LXN DHCR7 SQLE ABCG1 CDKN1C TPP1 GPM6B NPC1 WASHC4 PGGHG SAT1 FDPS RTN2 GPR137B
SLC7A11 POLD4 MAFF LDLR SULT1C2 CCNG2 ITGA3 MAGED2 LAMP2 MSMO1 HEXA PLEKHA5 TUBA1A AHNAK2 RRAGD LGALS8 HMGCR DUSP3 ABCC3 ST6GALNAC2 SCD TM4SF1 INSIG1 P2RX4 HBP1
TACSTD2 YPEL5 DLK1 AMDHD2 TM7SF2 PIK3IP1 VAT1 PNRC1 MLPH SULT1A1 CTSA SRPX LSS CX3CL1 ITPR3 IDS SDCBP RNASET2 NEU1 BHLHE41 HS1BP3 TFPI ALCAM SFTPB DDR1
ORAI3 EDEM1 GNPDA1 FABP4 CD55 SOX4 PLLP GRN ICAM1 ABCA1 GPX4 FDFT1 DHCR24 WIPI1 SQSTM1 ISG20 MGLL SLC16A6 GPNMB

Down-regulated or lower (72):
TACC3, H2AX, LMNB1, MCM7, MCM3, DTL, MCM6, PCNA, RFC4, UCHL1, UAP1, EZH2, E2F2, MCM4, TMEM176B, PGAM1, FCER1A, CKB, RTN1, CDC25A, CENPU, NPY, NCAPG2, MYBL1, SUV39H1,
LSM4, SLC3A1, MYBL2, DNAJC9, EED, RANBP1, MYCBP, RFC3, CEP55, MELK, SRM, PLAC8, MCM5, RRM2, CA2, MCM10, MMP9, RRS1, ASF1B, GINS1, FEN1, GINS2, FANCI, HELLS, MYB,
CDC45, CTPS1, CSE1L, VRK1, MTHFD2, ICMT, AURKA, DONSON, CCNA2, SNRNP40, CDC7, TRIP13, CCNF, CDCA8, NSD2, POLE2, ZWINT, HMGB2, RRM1, RAD51, USP1, CDC20
